Organism: Homo sapiens
Source: Enrichr library LINCS L1000 Chem Pert Consensus Sigs
Set type: genes differentially expressed after treatment with a drug or compound
Resource: https://maayanlab.cloud/sigcom-lincs/#/Download

Up-regulated or higher (243):
P2RX5, CAMK2N1, HLF, USP1, ERH, PTGIS, SYCP2, KCNJ2, HK2, FEZ1, DLGAP5, PLTP, EPHA3, FBXO5, MMP9, F5, CKS2, MAP7, PNMA8A, LCN2, RRAGD, CCL18, CLIC2, ISL1, TAGLN2,
ARL6IP5, RDX, DCUN1D4, CXCL13, CENPN, IGF2BP3, BEX4, SLC31A2, CCNB1, IL32, MGP, EHF, LGALS1, ZBED2, DPT, CXCL10, TXNIP, FAM162A, FBXO11, RRS1, SDC2, ARPP19, C1QB, MCUB, HBE1,
HSPA2, CDKN2C, PKIA, CCL19, CTSC, KCNS3, RAD21, RAB38, FGFR2, ELL2, MAGEA12, CD59, TPBG, CXCL9, THY1, MARCKS, SAP30, SELENOP, KCTD12, GBP1, LMO4, TBL1XR1, SMARCA1, NPC2, PTTG1,
MCL1, MCOLN1, CRYAB, CCNE2, TAF9B, CRIP2, CNN3, SCGB1A1, LUM, SELENBP1, DLX2, CSF2RB, RPA3, CCL2, SPC25, PGAM1, ENPP2, FOCAD, LEPR, CCL8, ALDOA, SST, GNAS, STAB1, MS4A12,
SORBS3, TF, CYB561, EXT1, RRM2, KYAT3, STOM, IRF4, ADGRG6, PNMA2, IL6ST, CYP1B1, VTI1B, KIF2C, GOLT1B, CLU, C1R, CCNA2, SERPING1, GLUL, SOX11, SLIT2, E2F5, NPY, ATAD2,
CAV1, MRPL15, TNC, SOAT1, ISCA1, DAPK1, PLK1, IFI16, ZNF217, PCSK1, PTHLH, SASH1, MAB21L2, GCG, CHI3L1, LAP3, HMGB2, MGST3, AQP1, FUCA1, CADM1, MT1E, GPNMB, EXOSC4, ARMCX2,
XK, SERPINA3, DYNLT1, MFAP2, GSTM3, SMAD1, DPYD, YOD1, PRDX2, CD48, KRT19, NFATC3, TMEM106C, ST6GALNAC2, ATP6V1D, DEPTOR, PFN2, MICB, CKB, MAD2L1BP, LRIG1, UGT2B15, SHCBP1, RNASE1, SRSF1,
MBNL3, PLA1A, CCNB2, CLEC3B, TPGS2, MEOX2, GUCY1A1, EML4, LPCAT1, GPR171, FIS1, PEG3, CRYBG3, UQCRB, SGCE, LAMC1, CXCL12, PBK, PUDP, SERF2, CRABP1, MXRA7, RACGAP1, MED28, ITK,
NUSAP1, HACD2, AK4, BEX3, GPR37, PENK, UBR7, APLP1, EPHX1, PEG10, DAZAP2, GUCY1B1, ACP1, EIF5, RGS3, SLFN12, ENSA, SLC25A6, CA2, IKZF1, LITAF, ALB, LSM5, SDCBP, FRZB,
C1QA, ACTB, NINJ2, TNFRSF11B, LAPTM4B, GBP2, BPGM, CYBRD1, DKK1, CRISP3, SPAG16, MAGEA6, TRAM1, POU2AF1, PRKACB, CPVL, GLS, UBE2C

Down-regulated or lower (247):
ABCC1, ABCC3, ABCC5, ABLIM1, ACADVL, ACSL5, ADAM28, ADO, AGT, ALDH1A2, ALDH4A1, ALDOB, ANGPT2, ANXA10, AOC1, AOX1, APBA2, AQP3, AQP9, ARHGAP26, ATF4, BBOX1, BCCIP, BCHE, BHMT,
CAST, CBFA2T3, CBLB, CD200, CD36, CD55, CD81, CDH1, CDH3, CDK5RAP3, CDK6, CDKN1A, CELSR1, CEMIP, CHST11, CHST15, CHST7, CLEC11A, CLTB, COL16A1, CRISPLD2, CST1, CST4, CSTA, CTSH,
CTSL, CUX1, CXCL2, CXCL3, CXCL5, CXCL8, CYFIP2, CYP2D6, CYP2J2, DDX10, DDX21, DGKZ, DHRS2, DHTKD1, DNAJB6, DPEP1, DSP, ECM1, EEF1A2, EIF1AY, ELOVL5, ENPEP, EPS8, ESR1, FABP4,
FADS3, FBP1, FGGY, FGR, FHOD3, FILIP1L, FOSB, G0S2, GABBR1, GAD1, GALNT7, GOLGA8H, GPATCH8, GPR17, GREB1, GSTP1, GUSB, HAL, HBB, HEPH, HMOX1, HOPX, HOXB7, HPCAL1, HPGD,
HS2ST1, HSD11B1, HSD17B4, HSDL2, HSPA12A, HSPA9, IARS2, INHBA, INHBB, IRS1, IRS2, ITGA5, JMJD1C, KANK1, KBTBD11, KCNK1, KDM5D, KHDRBS3, KLK10, KLKB1, KRT15, KRT17, KRT5, KYNU, LAMA3,
LAMB3, LAMC2, LONP2, LRP4, LTBP1, MAPK8IP3, MAST4, MATN2, MED13, MED13L, MEF2C, MFAP3L, MICAL1, MICU2, MKKS, MME, MMP11, MMP7, MSLN, MYH11, MYO15B, NAV2, NCOR2, NINL, NOTCH1,
NPAS3, NPIPA1, NR2C1, NR2F1, NT5E, NVL, P2RX1, PAN2, PCCA, PCNA, PDGFRA, PDZRN3, PFKP, PGGHG, PILRB, PLAT, PLCB1, PLN, POF1B, PPL, PPM1H, PPP1R15A, PPP2R3C, PRKCQ, PTER,
PTPRE, PTPRM, QPCT, R3HDM1, RAI2, RAMP1, RBBP8, RGCC, RNF128, RPS4Y1, RRBP1, RSAD1, RUBCNL, S100A8, SCGB1D2, SCGB2A1, SCN3A, SEMA3C, SERINC5, SERPINB2, SERPINF1, SLC16A4, SLC30A1, SLC38A2, SLC46A3,
SLC47A1, SLC6A1, SLC7A1, SLC7A11, SLCO4A1, SMYD2, SMYD3, SNRNP70, SORD, SPATA20, SPG7, SPINK1, SPINT2, SPRED2, SPRY4, STAR, STK10, SULT1C2, SUN1, SYT1, SYT17, TACSTD2, TAOK3, TBX3, TCFL5,
TDRD7, TENM1, TFF1, TGFA, TGFBI, TIMP4, TMEM131, TNFAIP6, TSPAN7, TSPYL2, TUG1, UBR4, UPB1, USP7, VNN1, VPS13C, VWA8, WASHC4, ZEB1, ZFP36, ZFPM2, ZNF692

Set: Tetrahydrobiopterin
